Organism: Homo sapiens
Source: Enrichr library LINCS L1000 Chem Pert
Set type: genes differentially expressed after treatment with a drug or compound
Resource: https://clue.io/

Up-regulated or higher (75):
- CAV2 (caveolin 2)
- KIF5C (kinesin family member 5C)
- SLC5A6 (solute carrier family 5 member 6)
- AKR1B1 (aldo-keto reductase family 1 member B)
- CAPG (capping actin protein, gelsolin like)
- CENPS (centromere protein S)
- BMP10 (bone morphogenetic protein 10)
- C1orf35 (chromosome 1 open reading frame 35)
- LRRC14 (leucine rich repeat containing 14)
- FOXF1 (forkhead box F1)
- DNASE1L1 (deoxyribonuclease 1 like 1)
- BAHCC1 (BAH domain and coiled-coil containing 1)
- CCR9 (C-C motif chemokine receptor 9)
- AP1M2 (adaptor related protein complex 1 subunit mu 2)
- SPAG7 (sperm associated antigen 7)
- CDH3 (cadherin 3)
- JPT2 (Jupiter microtubule associated homolog 2)
- ATP11A (ATPase phospholipid transporting 11A)
- ARIH1 (ariadne RBR E3 ubiquitin protein ligase 1)
- CAB39 (calcium binding protein 39)
- CPN2 (carboxypeptidase N subunit 2)
- EPOR (erythropoietin receptor)
- ASXL2 (ASXL transcriptional regulator 2)
- FAIM (Fas apoptotic inhibitory molecule)
- RAC2 (Rac family small GTPase 2)
- SH3BP5 (SH3 domain binding protein 5)
- ADAMTS7 (ADAM metallopeptidase with thrombospondin type 1 motif 7)
- DNAH6 (dynein axonemal heavy chain 6)
- ZNF148 (zinc finger protein 148)
- PNMA2 (PNMA family member 2)
- BLVRB (biliverdin reductase B)
- ERVMER34-1 (endogenous retrovirus group MER34 member 1, envelope)
- HOMER2 (homer scaffold protein 2)
- COPZ2 (coat protein complex I subunit zeta 2)
- CACNG5 (calcium voltage-gated channel auxiliary subunit gamma 5)
- ASB4 (ankyrin repeat and SOCS box containing 4)
- LAP3 (leucine aminopeptidase 3)
- APOE (apolipoprotein E)
- CASP1 (caspase 1)
- HEBP1 (heme binding protein 1)
- C1QA (complement C1q A chain)
- HNF4G (hepatocyte nuclear factor 4 gamma)
- REEP5 (receptor accessory protein 5)
- ZNF287 (zinc finger protein 287)
- CAPZA2 (capping actin protein of muscle Z-line subunit alpha 2)
- ANXA11 (annexin A11)
- DKK3 (dickkopf Wnt signaling pathway inhibitor 3)
- KPNA6 (karyopherin subunit alpha 6)
- HLF (HLF transcription factor, PAR bZIP family member)
- SLC14A2 (solute carrier family 14 member 2)
- APBA1 (amyloid beta precursor protein binding family A member 1)
- HLTF (helicase like transcription factor)
- ACTG1 (actin gamma 1)
- ADCY2 (adenylate cyclase 2)
- CTBP1 (C-terminal binding protein 1)
- E2F4 (E2F transcription factor 4)
- HOXA1 (homeobox A1)
- CHD3 (chromodomain helicase DNA binding protein 3)
- CLDN15 (claudin 15)
- CARMIL1 (capping protein regulator and myosin 1 linker 1)
- CNPY2 (canopy FGF signaling regulator 2)
- DNAI2 (dynein axonemal intermediate chain 2)
- ATP2B1 (ATPase plasma membrane Ca2+ transporting 1)
- ATG9A (autophagy related 9A)
- CCDC106 (coiled-coil domain containing 106)
- HNRNPAB (heterogeneous nuclear ribonucleoprotein A/B)
- DPYSL3 (dihydropyrimidinase like 3)
- CYP51A1 (cytochrome P450 family 51 subfamily A member 1)
- ARPC2 (actin related protein 2/3 complex subunit 2)
- CAPN10 (calpain 10)
- CLTB (clathrin light chain B)
- DPM2 (dolichyl-phosphate mannosyltransferase subunit 2, regulatory)
- CACNG4 (calcium voltage-gated channel auxiliary subunit gamma 4)
- CCL18 (C-C motif chemokine ligand 18)
- CCHCR1 (coiled-coil alpha-helical rod protein 1)

Down-regulated or lower (35):
- ABCC6 (ATP binding cassette subfamily C member 6)
- ACRV1 (acrosomal vesicle protein 1)
- ADI1 (acireductone dioxygenase 1)
- ADK (adenosine kinase)
- ALDH3B1 (aldehyde dehydrogenase 3 family member B1)
- AP3S2 (adaptor related protein complex 3 subunit sigma 2)
- APOOL (apolipoprotein O like)
- AQP9 (aquaporin 9)
- ATP6V1C1 (ATPase H+ transporting V1 subunit C1)
- BTF3P11 (basic transcription factor 3 pseudogene 11)
- CALCRL (calcitonin receptor like receptor)
- CNOT6 (CCR4-NOT transcription complex subunit 6)
- COMT (catechol-O-methyltransferase)
- CYP2A7P1 (cytochrome P450 family 2 subfamily A member 7 pseudogene 1)
- CYP2E1 (cytochrome P450 family 2 subfamily E member 1)
- EPB41L1 (erythrocyte membrane protein band 4.1 like 1)
- FMO5 (flavin containing dimethylaniline monoxygenase 5)
- GTF2E2 (general transcription factor IIE subunit 2)
- GUF1 (GTP binding elongation factor GUF1)
- H2AC11 (H2A clustered histone 11)
- HDGFL3 (HDGF like 3)
- HIC2 (HIC ZBTB transcriptional repressor 2)
- ICAM1 (intercellular adhesion molecule 1)
- ICAM3 (intercellular adhesion molecule 3)
- ITGB4 (integrin subunit beta 4)
- LRP3 (LDL receptor related protein 3)
- MARS1 (methionyl-tRNA synthetase 1)
- NFIB (nuclear factor I B)
- NHLRC2 (NHL repeat containing 2)
- NRIP3 (nuclear receptor interacting protein 3)
- PSMD10 (proteasome 26S subunit, non-ATPase 10)
- QKI (QKI, KH domain containing RNA binding)
- RASA1 (RAS p21 protein activator 1)
- RB1 (RB transcriptional corepressor 1)
- ZNF862 (zinc finger protein 862)

Gene list: CPC008 HEPG2 6H-ncgc00167098-01-10.0
